Organism: Homo sapiens
Source: Enrichr library LINCS L1000 Chem Pert
Set type: genes differentially expressed after treatment with a drug or compound
Resource: https://clue.io/

Up-regulated or higher (82):
- ASNS (asparagine synthetase (glutamine-hydrolyzing))
- ASS1 (argininosuccinate synthase 1)
- BCHE (butyrylcholinesterase)
- BEX4 (brain expressed X-linked 4)
- C6orf62 (chromosome 6 open reading frame 62)
- CAMLG (calcium modulating ligand)
- CHAC1 (ChaC glutathione specific gamma-glutamylcyclotransferase 1)
- CHI3L1 (chitinase 3 like 1)
- CP (ceruloplasmin)
- DCN (decorin)
- DEFB1 (defensin beta 1)
- DMXL1 (Dmx like 1)
- EHD3 (EH domain containing 3)
- EPHA3 (EPH receptor A3)
- FHL1 (four and a half LIM domains 1)
- GPM6A (glycoprotein M6A)
- GULP1 (GULP PTB domain containing engulfment adaptor 1)
- HECA (HECA ribonucleoprotein granule regulator)
- HLA-E (major histocompatibility complex, class I, E)
- HMOX1 (heme oxygenase 1)
- ID3 (inhibitor of DNA binding 3)
- ID4 (inhibitor of DNA binding 4)
- IDH2 (isocitrate dehydrogenase (NADP(+)) 2)
- IFI44 (interferon induced protein 44)
- IFITM1 (interferon induced transmembrane protein 1)
- IRS2 (insulin receptor substrate 2)
- ISG15 (ISG15 ubiquitin like modifier)
- ITGB1BP1 (integrin subunit beta 1 binding protein 1)
- ITGB2 (integrin subunit beta 2)
- KLHL21 (kelch like family member 21)
- LAMP2 (lysosome associated membrane protein 2)
- LINC00342 (long independently transcribed non-coding RNA 342)
- LMO2 (LIM domain only 2)
- LOC220594
- NCOA4 (nuclear receptor coactivator 4)
- NEBL (nebulette)
- NGRN (neugrin, neurite outgrowth associated)
- NREP (neuronal regeneration related protein)
- NUPR1 (nuclear protein 1, transcriptional regulator)
- OGT (O-linked N-acetylglucosamine (GlcNAc) transferase)
- P4HTM (prolyl 4-hydroxylase, transmembrane)
- PCDH9 (protocadherin 9)
- PCK2 (phosphoenolpyruvate carboxykinase 2, mitochondrial)
- PCMTD2 (protein-L-isoaspartate (D-aspartate) O-methyltransferase domain containing 2)
- PDE4B (phosphodiesterase 4B)
- PHYH (phytanoyl-CoA 2-hydroxylase)
- PJA2 (praja ring finger ubiquitin ligase 2)
- PROM1 (prominin 1)
- PSAT1 (phosphoserine aminotransferase 1)
- PTN (pleiotrophin)
- PTPRZ1 (protein tyrosine phosphatase receptor type Z1)
- RNASET2 (ribonuclease T2)
- ROBO1 (roundabout guidance receptor 1)
- RPL31 (ribosomal protein L31)
- RRAGD (Ras related GTP binding D)
- S100A8 (S100 calcium binding protein A8)
- SATB1 (SATB homeobox 1)
- SCPEP1 (serine carboxypeptidase 1)
- SEMA5A (semaphorin 5A)
- SERPINB1 (serpin family B member 1)
- SH3BGRL (SH3 domain binding glutamate rich protein like)
- SIK1 (salt inducible kinase 1)
- SLC1A1 (solute carrier family 1 member 1)
- SLC26A2 (solute carrier family 26 member 2)
- SLC2A5 (solute carrier family 2 member 5)
- SLC7A7 (solute carrier family 7 member 7)
- SNHG32 (small nucleolar RNA host gene 32)
- SOX4 (SRY-box transcription factor 4)
- ST6GAL1 (ST6 beta-galactoside alpha-2,6-sialyltransferase 1)
- SULT1C2 (sulfotransferase family 1C member 2)
- TBX2 (T-box transcription factor 2)
- TMEM35A (transmembrane protein 35A)
- TMEM47 (transmembrane protein 47)
- TNFAIP8 (TNF alpha induced protein 8)
- TRIB3 (tribbles pseudokinase 3)
- TSC22D3 (TSC22 domain family member 3)
- TXNIP (thioredoxin interacting protein)
- USP6NL (USP6 N-terminal like)
- VAT1 (vesicle amine transport 1)
- XIST (X inactive specific transcript)
- YPEL5 (yippee like 5)
- ZIC1 (Zic family zinc finger 1)

Down-regulated or lower (57):
FABP5, CCND1, SPOCK1, KRT19, KRT7, USP13, PNP, KDM5D, ARPP19, CCL2, GCLM, TUBB3, DCK, F3, SLC16A3, DDX3Y, LAMP5, LAMA3, FOXO1, THBS1, TCN1, UAP1, TFPI2, CHST15, ASAP2,
TFF3, ARPP21, DLK1, LRIF1, COCH, CDC25A, TUBB4B, CXCL8, ANPEP, CCNE2, PMP22, POLR2L, SLC25A13, SDC4, TSPAN4, SLC20A1, IL7R, TCL1A, EDN1, TIMP3, EIF1AY, IL1R2, DHRS2, FAS, AKR1B10,
TACSTD2, MICAL2, SERPINE1, IGFBP4, CXCL14, PDGFC, FOSL1

Set: LJP006 HS578T 24H-HG-6-64-01-0.37
